# CPC009 PC3 6H-BRD-K52321331-10.0

Organism: Homo sapiens
Source: Enrichr library LINCS L1000 Chem Pert
Set type: genes differentially expressed after treatment with a drug or compound
Resource: https://clue.io/

Up-regulated or higher (11):
DCAF11, MAPRE3, PTK2B, CCDC144A, GRN, ADH5, AASS, FAM131B, PLS1, TANK, NALF2

Down-regulated or lower (4):
ATF1 BABAM2 HNRNPH3 MAPKAPK2
